# famprofazone-3753

Organism: Homo sapiens
Source: Harmonizome dataset CMAP Signatures of Differentially Expressed Genes for Small Molecules
Set type: small molecule perturbation
Association: gene-small molecule associations by differential expression of gene following small molecule perturbation
Measurement: gene expression by microarray

Increased expression (98):
A2M, ABCA2, ADAM22, ADORA1, ALDOB, ALOX5AP, ALPL, AMN, ANGPTL4, ARHGAP28, ARSA, BLZF1, BRS3, C22orf31, CCDC170, CCDC57, CD1A, CDK18, CEBPA, CISH, CLTCL1, CNGB3, CNN1, CPEB3, CYP2A7,
DBT, DDX3Y, DYRK1A, EDA, EFNA3, EGFL7, FLRT2, GFRA1, GLP1R, GP6, GPR157, HIC2, ING4, ITGB1BP2, ITGB3, JAM2, KCNAB1, KCNJ5, KCNN1, KLHL25, KRT16, KRT32, LARP7, LINC00216, LINC00652,
MAML3, MON2, MORC1, MPPE1, MUC3B, MYOZ3, NPR1, NPTX1, NTRK1, NUDT18, OXCT2, PBX2, PKNOX2, PLAG1, PLXNA2, PLXNB1, PPFIBP2, PRB1, PRKACA, PSG1, PTN, PTPRH, RHAG, RND1, RUNDC3A,
RXRB, SAFB, SAMD14, SCARF1, SFTPB, SLAMF7, SLC16A5, SLC25A30, SLC35D1, SNCAIP, SOSTDC1, SPOCK2, STAT5A, TAS2R1, TBCD, THSD4, TP53I11, TRA, TSSK2, WSB1, YES1, ZC3H7B, ZNF506

Decreased expression (98):
IFI6, THNSL1, IL11RA, NOCT, SAYSD1, MGC12488, NPM3, TAF4B, SCEL, SGPP1, HNRNPA3P1, YIF1B, MED31, PICK1, PECR, TAB1, ZNF222, UGT8, TRAC, MX1, FGF23, FAM120C, XAB2, KIFC1, ZNF702P,
RNF121, CFAP69, TPCN1, FBXL7, RAB27B, HDAC5, FKRP, VGLL3, LINC00472, DCLRE1A, CPLANE1, GPRIN2, EDN1, RNF122, CHST8, LMNB1, PRELID3A, ZNF667, SNORA21, EXOC5, MRPS18C, ANXA10, DBNDD1, STARD5, CHM,
PLEKHF1, CCNO, CRELD1, FSD1, TNKS2, ZNF10, SLC9A2, TMEM209, SLC2A8, CYB5R2, ZNF665, CINP, ZNF480, SLC39A7, NCS1, GJC1, SLC39A1, LOC202181, AURKC, RGCC, NSD1, RUNX1-IT1, RTL10, TINAGL1, CRMP1,
RAC3, SIRAL2, SCGB2A2, ABHD17B, VEZT, PRPH, STK16, ZNF93, AP4M1, MTA2, MNX1, CIAO3, SLC4A8, PIP5K1A, RNF19A, PODXL2, GALT, CCDC85C, MYLIP, SEMA3A, PWAR5, MTMR12, FBXO31
